Gene set: LJP008 A549 24H-C646-10
Species: Homo sapiens
Database: Enrichr library LINCS L1000 Chem Pert
Set type: genes differentially expressed after treatment with a drug or compound
Resource: https://clue.io/

Up-regulated or higher (51):
- STOM (stomatin)
- GADD45A (growth arrest and DNA damage inducible alpha)
- KYNU (kynureninase)
- NAV2 (neuron navigator 2)
- ABCC3 (ATP binding cassette subfamily C member 3)
- NNMT (nicotinamide N-methyltransferase)
- TSC22D3 (TSC22 domain family member 3)
- NEFL (neurofilament light chain)
- GLS (glutaminase)
- ASNS (asparagine synthetase (glutamine-hydrolyzing))
- CD55 (CD55 molecule (Cromer blood group))
- AMIGO2 (adhesion molecule with Ig like domain 2)
- RFX5 (regulatory factor X5)
- ALCAM (activated leukocyte cell adhesion molecule)
- SIK1 (salt inducible kinase 1)
- DUSP4 (dual specificity phosphatase 4)
- IGKC (immunoglobulin kappa constant)
- INPP1 (inositol polyphosphate-1-phosphatase)
- ANXA4 (annexin A4)
- KLF4 (KLF transcription factor 4)
- TIPARP (TCDD inducible poly(ADP-ribose) polymerase)
- TIMP1 (TIMP metallopeptidase inhibitor 1)
- XBP1 (X-box binding protein 1)
- FOSB (FosB proto-oncogene, AP-1 transcription factor subunit)
- DKK3 (dickkopf Wnt signaling pathway inhibitor 3)
- DUSP1 (dual specificity phosphatase 1)
- SYNGR3 (synaptogyrin 3)
- ZMAT3 (zinc finger matrin-type 3)
- NPEPL1 (aminopeptidase like 1)
- OPTN (optineurin)
- MCL1 (MCL1 apoptosis regulator, BCL2 family member)
- MOCOS (molybdenum cofactor sulfurase)
- CD59 (CD59 molecule (CD59 blood group))
- SERPINE1 (serpin family E member 1)
- SYNJ2 (synaptojanin 2)
- FEZ2 (fasciculation and elongation protein zeta 2)
- MET (MET proto-oncogene, receptor tyrosine kinase)
- PCK2 (phosphoenolpyruvate carboxykinase 2, mitochondrial)
- STC2 (stanniocalcin 2)
- CD44 (CD44 molecule (IN blood group))
- TRIM22 (tripartite motif containing 22)
- BIRC3 (baculoviral IAP repeat containing 3)
- IGFBP5 (insulin like growth factor binding protein 5)
- DRAM1 (DNA damage regulated autophagy modulator 1)
- GADD45B (growth arrest and DNA damage inducible beta)
- IFITM2 (interferon induced transmembrane protein 2)
- KCNN4 (potassium calcium-activated channel subfamily N member 4)
- PHGDH (phosphoglycerate dehydrogenase)
- AQP3 (aquaporin 3 (Gill blood group))
- PMAIP1 (phorbol-12-myristate-13-acetate-induced protein 1)
- TNFRSF10B (TNF receptor superfamily member 10b)

Down-regulated or lower (58):
- ASPM (assembly factor for spindle microtubules)
- ATAD2 (ATPase family AAA domain containing 2)
- AURKA (aurora kinase A)
- AURKB (aurora kinase B)
- BIRC5 (baculoviral IAP repeat containing 5)
- CALML4 (calmodulin like 4)
- CCNA2 (cyclin A2)
- CCNF (cyclin F)
- CDC25A (cell division cycle 25A)
- CDCA3 (cell division cycle associated 3)
- CDK1 (cyclin dependent kinase 1)
- CDKN3 (cyclin dependent kinase inhibitor 3)
- CENPN (centromere protein N)
- CEP55 (centrosomal protein 55)
- DBF4 (DBF4-CDC7 kinase regulatory subunit)
- DLGAP5 (DLG associated protein 5)
- DTL (denticleless E3 ubiquitin protein ligase adapter)
- EPCAM (epithelial cell adhesion molecule)
- FANCI (FA complementation group I)
- FEN1 (flap structure-specific endonuclease 1)
- GINS1 (GINS complex subunit 1)
- GINS2 (GINS complex subunit 2)
- GTSE1 (G2 and S-phase expressed 1)
- HAT1 (histone acetyltransferase 1)
- HJURP (Holliday junction recognition protein)
- HMMR (hyaluronan mediated motility receptor)
- KCTD12 (potassium channel tetramerization domain containing 12)
- KIF14 (kinesin family member 14)
- KIF15 (kinesin family member 15)
- KIF20A (kinesin family member 20A)
- KRT19 (keratin 19)
- LTF (lactotransferrin)
- MATN2 (matrilin 2)
- MCM10 (minichromosome maintenance 10 replication initiation factor)
- MCM5 (minichromosome maintenance complex component 5)
- MKI67 (marker of proliferation Ki-67)
- MSMB (microseminoprotein beta)
- MYBL2 (MYB proto-oncogene like 2)
- NCAPG (non-SMC condensin I complex subunit G)
- NDC80 (NDC80 kinetochore complex component)
- NEK2 (NIMA related kinase 2)
- NRIP1 (nuclear receptor interacting protein 1)
- NUSAP1 (nucleolar and spindle associated protein 1)
- PBK (PDZ binding kinase)
- PLOD2 (procollagen-lysine,2-oxoglutarate 5-dioxygenase 2)
- PRAME (PRAME nuclear receptor transcriptional regulator)
- PRKAR2B (protein kinase cAMP-dependent type II regulatory subunit beta)
- PSRC1 (proline and serine rich coiled-coil 1)
- PTGS1 (prostaglandin-endoperoxide synthase 1)
- RAD51AP1 (RAD51 associated protein 1)
- RFC3 (replication factor C subunit 3)
- RFC5 (replication factor C subunit 5)
- RPS11 (ribosomal protein S11)
- TACC3 (transforming acidic coiled-coil containing protein 3)
- TTK (TTK protein kinase)
- UBE2C (ubiquitin conjugating enzyme E2 C)
- VRK1 (VRK serine/threonine kinase 1)
- YKT6 (YKT6 vesicular SNARE protein)
